Perturbed factor: NR3C1 (DataSet_01_141)
Species: Homo sapiens
Database: KnockTF
Method: differential expression after knockdown or knockout of a transcription factor or cofactor; direction is not given

Most changed genes, in the source's order (500):
SMAP2, SNORD59A, SNORD4B, LOC728323, MIR29C, LRRC37B, SNORD59B, SNORD75, SNORA21, CYP2R1, DIO2, ELMO1, SNORD26, HMGN5, SNORA40, NUFIP1, P2RY14, B3GALT1, TGFB2, AMZ2P1, AADAC, RABL3, MERTK, RHOJ, CKS2,
RWDD4, NAPEPLD, TFAM, CYFIP2, CXCL12, HIBCH, SNORD52, NCKAP5, MRPS10, GOLPH3L, RNF32-DT, PROK1, MYEF2, SNORD31, SNORD48, SNORD15A, SNORA24, GTF2E2, NTAQ1, LY6G5B, SAXO2, SNORD25, SNORA5A, IFT25, ARHGAP18,
PMS2P1, KIAA0040, RRAGD, PIK3C2A, APOBEC3B, SNORD49A, CCDC28A, ZNF521, STARD5, HSD17B6, IL13RA2, PITPNC1, TMEM161B, FZD6, BLOC1S1, ERLIN1, PFDN1, RBBP8, CDK8, DPP4, LCOR, ARHGAP28, TTK, SERPINE1, CAPNS2,
PDGFRL, RABGAP1, MIR21, CCL2, ARL15, EDN1, MIR222, UBE2E1, SERPINA3, DGCR11, ARHGAP29, CNKSR3, ADAM32, ARL8A, MSI2, HSD17B13, CILP, RTP4, LGALS9, SLC25A2, TOX4, SNORD42A, ARID4A, NOX4, NUMBL,
ACAD9, ATP1B1, SNORD53, MRPL50, MIR221, PDE7B, VIT, CKAP2, POLB, SNORD50B, SNORD63, RBKS, BUB1, PRPS1, NIT2, INHBA, ZNF800, TMEM218, RRM2, CXCL14, CA8, BAMBI, PLCB1, SNORA29, VAT1L,
F13A1, VRK1, MEF2C, SNORD46, SLC25A40, MMP27, H4C3, MBTD1, TBP, SNORD114-3, TRIM21, SNORA70E, ZNF713, S100A10, SNORA4, KIF4B, PFDN6, SLC16A6, RDH10, ZNF570, SNORA16A, GCOM1, KCNK2, SPARCL1, FIS1,
ACYP1, RPS6KA5, RNF182, YEATS4, TMEM132C, PMS2, RBM43, NDC80, ENPP1, DLX5, ZNF528, SHC4, SCUBE2, SINHCAF, APCDD1, SASS6, DHX32, SNORD114-2, TNC, SYT14, ZC3H8, ATP8A1, KCND2, LSAMP, BNC2,
TP53, SOS2, RPL39L, FZD3, TAC1, KALRN, ZNF616, PIERCE1, SIRT4, TOGARAM1, ARL2BP, ZNF354A, LRRC49, TOX, TAGLN, TMEM208, GLIS3, CSPP1, KRT8, SNORD1C, IFIT2, ZNF486, ZFP62, ST7, ZNF24,
TMEFF2, LDB2, FGF9, HAS2, EIF1B, C7, HIVEP1, ANO10, CTTNBP2, SS18L2, OTUD3, HMCN1, ANGEL2, POGLUT1, KLHL8, STC2, TET1, ZBTB43, SERTAD2, KCNT2, PRICKLE1, NDUFA12, MAP3K1, ACSS3, TSLIG1,
NUP107, ANO4, FUT5, HDAC3, AIG1, ALKBH2, ZNF841, MINDY4, MMP16, BCAS2, RANBP1, RCAN3, BIRC5, LRP1B, SNORA6, COLEC10, DPY30, NIBAN1, LY6E, GET1, TNFAIP1, TSPYL5, ZNF280D, LAMA4, CYRIA,
RFC4, ZNF583, TPX2, BTG3, ID2, SPDYE7P, NDUFB8, ZCCHC14, CAB39, ECT2, TMEM154, MED23, NUDT8, MPDU1, SPC25, YPEL2, ZNF217, DAP3, PRP4K, ERCC6, ZNF117, HIPK1, SNORD7, ADCY3, SLC9A9,
PIBF1, HFE, TIGD1, HACD2, MKI67, MANSC1, MAPK8, EPHA7, RAVER2, CDR2, CEP135, FAM133B, IFI35, EXO1, SPON1, NHSL1, TLE4, MRPL39, UBE2G1, PLCH1, PALS1, CYP4V2, LTA4H, SNORA27, NOM1,
OR2A9P, ZCCHC17, UBE2Q2P1, DCAF16, NRG1, POP4, TMEM39A, PNPT1, AHCY, OR7E37P, BROX, ZNF184, ZNF644, ZNF143, NETO1, AADAT, LEPR, HPF1, H2AC19, MIR125B1, CYB5A, CAB39L, STK38L, TLCD5, SLC7A8,
CES1, GK3, CLPX, RIF1, RAC1, ETV1, SRGAP2, SNORD43, SCARNA7, AKTIP, MAP2, NEDD1, SNORD30, SNORA61, RRAS, ENTPD3, PLA2G7, SYDE2, NANP, PARP3, ZNF254, RASAL2, EXTL2, CHML, SIGLEC5,
LRCH1, ITGA11, DHDDS, ATAD2, PPARGC1A, RNF169, TRMU, MELK, NUDT5, CEP97, HYLS1, HVCN1, SNORA7B, AKAP6, PIH1D1, SNORD82, PACSIN2, NDP, GPR18, SLC1A1, BLZF1, WNT2, CRYZ, CLMN, OMD,
ZBTB1, HEATR5A, BTRC, DPH3P1, GNAL, COX10, CEP76, MAL2, AMT, IL7R, H2BC9, XPA, GABPA, RGS4, LYST, ZNF154, PLK2, CRCP, ATG10, SNORD44, CALCRL, ELOVL6, USP42, ZNF84, DPY19L4,
GKAP1, CCNC, FAU, MCM10, A2M, ABLIM3, ENPP3, TAF1A, THNSL1, NDFIP2, LRRC57, TLK1, ANLN, NSD3, FANCF, CDH2, DDT, SLC25A36, UVRAG, ZNF506, LOC100132356, ENC1, IFIT5, SCN9A, HMGB3,
KYAT3, SHMT2, GTPBP8, MGLL, HS3ST5, KLHL13, TIMP1, ENTPD4, TFB2M, TCP11L2, PRPF39, SNCA, GSTA1, LIMK1, RAPH1, STK35, APH1A, CFAP68, LOC100128288, MCPH1, JMJD1C, SCARNA17, UBXN8, RIN2, GRIA4,
DHX40, IRAK3, SMARCAL1, KRT19, MPPE1, PLA2G4C, MYC, HOXD11, CSTF1, DTNB, TRIP13, NFE2L3, DBNL, IGSF9B, CLSPN, SERPINB2, FGF10, PKP2, STAT6, POC1A, RAB3B, GGCX, SVEP1, WDR47, HSDL1,
CCDC54, KRT18, EPB41, SNORD42B, ZNF790, IL1A, DPT, HEG1, TFDP2, GCNT4, CEP170, TDP2, ALDH1L1, HARBI1, ZNF860, ZNF267, FER, TM2D2, LBR, ZNF880, GNG3, ACTC1, E2F6, PRDM5, BMPR2
